# 3d ENA

Organism: Rattus norvegicus
Source: Enrichr library TG GATES 2020
Set type: genes differentially expressed in rat or human cells and tissues after a compound
Resource: https://toxico.nibiohn.go.jp/english/

Genes (40):
- Golt1a (golgi transport 1A)
- Eppk1 (epiplakin 1)
- Xrn1 (5'-3' exoribonuclease 1)
- Thrsp (thyroid hormone responsive)
- Pklr (pyruvate kinase L/R)
- Pcmtd2 (protein-L-isoaspartate (D-aspartate) O-methyltransferase domain containing 2)
- Fasn (fatty acid synthase)
- Pkib (cAMP-dependent protein kinase inhibitor beta)
- Ech1 (enoyl-CoA hydratase 1)
- Herc1 (HECT and RLD domain containing E3 ubiquitin protein ligase family member 1)
- Ugt2b34l1 (UDP glucuronosyltransferase 2 family, polypeptide B34 like 1)
- Ngdn (neuroguidin)
- Ifnar2 (interferon alpha and beta receptor subunit 2)
- Vcl (vinculin)
- Ptprf (protein tyrosine phosphatase, receptor type, F)
- Dtx4 (deltex E3 ubiquitin ligase 4)
- Mmd2 (monocyte to macrophage differentiation-associated 2)
- Ahnak (AHNAK nucleoprotein)
- Wnk1 (WNK lysine deficient protein kinase 1)
- Pex11a (peroxisomal biogenesis factor 11 alpha)
- Aig1 (androgen-induced 1)
- Slc6a6 (solute carrier family 6 member 6)
- Cd63 (Cd63 molecule)
- Ifi44l (interferon-induced protein 44-like)
- Cacna1f (calcium voltage-gated channel subunit alpha1 F)
- Sptan1 (spectrin, alpha, non-erythrocytic 1)
- Fzd1 (frizzled class receptor 1)
- Ubxn8 (UBX domain protein 8)
- Oas1a (2'-5' oligoadenylate synthetase 1A)
- Cstpp1 (centriolar satellite-associated tubulin polyglutamylase complex regulator 1)
- LOC501038
- Chmp1b (charged multivesicular body protein 1B)
- Scd (stearoyl-CoA desaturase)
- Retreg1 (reticulophagy regulator 1)
- Inmt (indolethylamine N-methyltransferase)
- Cul2 (cullin 2)
- Tom1l2 (target of myb1 like 2 membrane trafficking protein)
- Anxa1 (annexin A1)
- Tnrc6b (trinucleotide repeat containing adaptor 6B)
- Zbtb20 (zinc finger and BTB domain containing 20)
